Organism: Homo sapiens
Source: Enrichr library LINCS L1000 Chem Pert
Set type: genes differentially expressed after treatment with a drug or compound
Resource: https://clue.io/

Up-regulated or higher (66):
ADAM28 AKR7A2 ALDH2 ALDOA BACE2 BASP1 CCDC92 CD36 CEBPD CHMP1B CSGALNACT1 CTSB CYBA DDX42 DUSP1 DUSP10 ENAH F13A1 FOXN3 FTH1 GAS1 GPX2 H1-2 H2AC6 H2BC12
H2BC12L H2BC21 H2BC5 H3C10 HLA-DMA HLA-DMB HLA-DQA1 ITPR1 LACTB2 LGMN MAN1C1 MAP1LC3B MAP7 MDFIC NDFIP1 NQO1 PEG3 PGGHG PHYH PIK3C2B PIK3IP1 PRAF2 PSCA RGS1 RHOV
RPS4Y1 RRAS2 SCAND1 SERPINB3 SESN1 SQSTM1 TAX1BP3 THY1 TMT1A TPP1 TRIM33 TSPYL5 TXNIP TXNRD1 UCP2 VCL

Down-regulated or lower (88):
ANXA3, ATF1, AZGP1, BCAT1, BDH1, BIRC5, BPHL, CCL2, CCNA2, CDK1, CEACAM5, CEACAM6, CKS2, CLC, CLDN3, COL4A2, CXCL1, CXCL14, DEFA4, ECT2, EGR3, EIF1AX, ELOVL2, F3, FABP5,
FBN2, GADD45B, GPM6A, HMGB2, HOPX, HSPD1, IGFBP2, IGFBP7, IGHM, IGLL1, JADE2, KIF14, KLK12, LEF1, LTF, MAD2L1, MAFB, MATN2, MCM2, MGLL, MGP, MLLT11, NAMPT, NAT1, NPRL2,
NR1H2, ORC6, OXTR, P3H2, PAICS, PBK, PCLAF, PCNA, PLK1, POLE2, PPIF, PTPRE, PTPRZ1, PYCR1, RFC3, RGS2, RPIA, RRM2, SERPINA1, SERPINE2, SHCBP1, SLC39A8, SLIT2, SLPI, SMS,
SNRPB, SORD, SORL1, SPRY2, STK26, SYBU, TCL1A, TFF3, TNNC1, TOP2A, TPBG, TPM4, TRIM14

Set: LJP008 HCC515 24H-(+)-JQ1-1.11
